SUV39H2
Homo sapiens, Harmonizome dataset LINCS L1000 CMAP CRISPR Knockout Consensus Signatures

suppressor of variegation 3-9 homolog 2 (Drosophila).  (NCBI Entrez Gene Database, 79723)

Link: https://ncbi.nlm.nih.gov/gene/79723
Set type: gene perturbation
Association: gene-gene associations by differential expression of gene A following perturbation of gene B
Measurement: gene expression by L1000 assay

Increased expression (250):
GAPDH PLK2 NVL CA12 HSPA1A CXCL14 C2CD2 TFPI2 SERPINB2 ISG15 RPS4Y1 CITED2 S100A2 E2F2 CST6 F2RL1 DEFB1 HMOX1 S100A11 FN1 GATA3 HSPA8 GPX3 BST2 PHLDA2
ASS1 PLAAT4 CTSD DEGS1 ANXA2P2 LBH CSRP2 RBM47 FXYD2 PFKL PRPF4 IFIT3 UPP1 JPT1 DUSP11 CRK PTTG1IP GALNT14 ARPP19 BHMT2 IGF1R CYP1A1 GADD45A WFDC2 FLRT3
MGLL DUSP1 CHMP6 UGCG STAP2 IFIT1 PEG10 TRIP6 MAFB CRYAB MAST4 SIX1 ZNF91 NIP7 LY6E SUMO3 HSPB8 KRT18 IFI27 CAMK2N1 CRABP2 ZMAT3 TRIM22 ANXA2 POLR2L
ATP6V1G1 LDHA ARHGAP29 MICB CYP4B1 PYCARD CDKN1A DNMT3A IVL VAMP8 TNFRSF10B RHOD CTSV PIGA CYB5A KCNJ15 CRYBG1 CNIH4 PDLIM1 SEMA3B NFKBIA RPS27L NNAT RPL36 MYO1B
BHMT PFDN4 CTSH CSTB TRAPPC6A TXN NEFM BSG SOAT1 RHOB SPATS2L THBD BCAR3 RAB5IF IRF7 OGFRL1 PLIN3 TACSTD2 PLAAT3 MDK GPX1 FGG RFTN1 STX3 AHR
POLDIP2 COPB1 AKIRIN1 LSM5 CCNA2 PHLDA1 APOBEC3G PLA1A KLF6 OGDHL HAL CAPRIN1 ATP6V0B FOXD1 TP53TG1 CNN2 WASL AMOTL2 TGFBR2 NRIP3 ALPP BPHL EIF1AY BAG1 SLC2A6
PHLDA3 GPX4 DDIT3 SWAP70 RBM34 MAOA TNIP1 CLTB TIGAR FRMD4A PRKCH PSMB8 SMS ZNF217 DSTN CHORDC1 UBE2G2 CARD10 F2R UQCR11 GFUS TSLIG2 IL6ST GPRC5A FLNB
LAMB1 CDH16 EIF3F SEC61B H2BC5 ACOT9 PMAIP1 RSL1D1 CD9 BTG3 CYB5R1 YRDC C12orf43 C11orf58 TUBA4A DNAJB2 PPP1CA TRIAP1 EBNA1BP2 SH3YL1 ZNF593 MYOF CTR9 DHRS2 UCP2
RAB25 MX1 TNFRSF12A CRCT1 TGFA OXA1L SYNGR3 SERPINH1 MALT1 ZBTB35 CGA RIT1 TAF10 FHOD3 STC2 CLN5 ACAT2 AK1 FTH1 S100A10 NPDC1 NOP56 AKIP1 ATF3 ARHGDIB
KRT1 MRPL23 HRAS KRT14 CHIC2 PPP1R14B PDZK1 LITAF RND3 RARRES2 EZR SH3TC1 SLC39A8 RPS6KA3 OGFOD1 IGFBP4 ZNF195 DCPH1 HSD17B7 SPR WWC1 PIEZO2 SMURF2 MRPL18 RHCG

Decreased expression (249):
OLFM4, S100P, LGR5, COQ8A, MAP7, LTF, GRIA2, PBX1, ALDH1A1, DPYSL3, AKR1C3, PRR15L, LUM, CXCL12, DCN, DEFA5, CEACAM5, APOD, RELB, CSRP3, ID4, TSPAN8, RARRES1, STON1, REG3A,
SLC24A3, AZGP1, SELENOP, FABP7, NCAM1, CHI3L1, HMGCS2, DLK1, CDH17, CEACAM6, CSF2RB, SCRG1, SPARCL1, PTCH1, SORBS1, MTMR11, PLSCR4, IRS2, ZEB1, CLC, GPM6A, PDGFRA, PRUNE2, IL13RA2, ADO,
NTS, TM9SF3, PLN, BTBD3, PCDH9, EFNB2, PIP5K1B, HEPH, SLC39A14, PROM1, RTN1, AGR2, USP7, CEMIP, EGR2, CASP10, DRC9, ZFP36L2, SPON1, TLE4, GAS1, ADAMDEC1, GPRC5B, PDZRN3, IGFBP5,
GNAS, DEFA6, NR2F1, SOX9, MMP7, ABCC5, DNAJA3, XYLT1, SH3BGRL, TSPAN7, A2M, FGFR3, LAMA4, MAGEA3, CSGALNACT1, SLC16A1, SLC26A2, SEMA3C, LYZ, CPA3, ABCA8, GPRASP1, TMEM158, PRKACB, SERPINB5,
PLAGL1, SERPINE2, MSLN, MYBL1, SYNM, F13A1, MFAP5, MAP3K5, PELI2, CPE, TXNIP, P2RY14, EPCAM, ALDH5A1, PCK1, C1S, ZDHHC6, SLC7A1, RNASE2, CA2, GPATCH8, IL1R1, TRPS1, ECM2, RNASE1,
MANSC1, PDLIM3, CLCA1, GATM, PRKCA, ABLIM1, LMOD1, CDH3, ACSL5, PDE4B, MAMLD1, SCD, C1R, ADAMTS5, CDC20, CLCN3, SI, ADAM12, CDK19, CIAO3, PEG3, PTK2, SRRM2, RUBCNL, PER2,
TFF3, PCSK1, CHI3L2, GOLM1, TCF12, CCDC92, LGALS4, FXYD6, CTSK, NUSAP1, NFASC, DACH1, TCF4, SIDT2, BMP7, TMSB15A, FBLN5, TNS1, COL3A1, HDAC4, ADCY2, DUT, DDHD2, PTH2R, AQP1,
SFRP1, HOPX, PRC1, ANPEP, LDLRAD4, CADPS2, PUF60, ARNT2, TIE1, TNFAIP6, ACE2, PLA2G2A, ASPN, GFPT2, GSTA1, TSPYL5, COL4A5, SLC26A3, GABRP, ISLR, PCP4, HCRT, DUOX2, PRG2, FAXDC2,
KCNJ2, NEK2, IGF1, ENPP4, ZCCHC14, ADGRL3, TAF15, TCEAL2, PADI2, ROBO1, TCN1, GOLGA8A, ZBTB38, QKI, PRRX1, MEOX2, CPS1, NOVA1, SLC7A7, PAFAH1B1, FRZB, FCER1A, HGSNAT, PMP22, SUB1,
KLF5, TM6SF1, PLPP3, GPR37, PLXNC1, PNOC, FCER1G, FGF13, BCHE, PRAME, MARCHF3, PID1, PLEKHB1, SOX11, NFATC1, LMO3, HMGN5, ADRA2A, CXCR4, DEPTOR, FGR, SLC25A14, CD38, RPS6KA5
